PD-160170
Homo sapiens, Enrichr library LINCS L1000 Chem Pert Consensus Sigs

Set type: genes differentially expressed after treatment with a drug or compound
Resource: https://maayanlab.cloud/sigcom-lincs/#/Download

Up-regulated or higher (242):
UCK2, TACC2, FCER1G, DNAJA3, CYP4F3, AMDHD2, ABCC1, IFI30, PAK2, ALDH3A1, KIF5B, ITGA7, FXR1, PLSCR4, FGG, IFT20, AKAP8, FGF13, PRKAR2B, AKR1B10, KCNJ2, BEX4, ATP1B3, XPOT, NIT2,
TPK1, SPRR3, NOTCH3, CYP4B1, G3BP1, SERPINF1, SNX3, HSPA2, PSIP1, MUC5B, PIR, PLAAT3, SUPV3L1, PRKCB, ZCCHC2, SH3BP4, SLC7A8, KRT13, TULP4, FABP4, EPHX1, RALB, LOX, POLE2, RGS4,
FZD4, GZMB, MKKS, DNAJB9, FMO3, ABHD4, PAPSS1, PNKP, PGD, LY6D, COMP, TM4SF1, ANPEP, KRT5, HERPUD1, GULP1, PTGIS, PPIB, UBE3C, TIMP3, MGP, STC1, CES1, FGA, NOP53,
TNFAIP6, FCGR3B, KIF20A, MAPK6, GALNT1, SYNE2, FKBP11, GPI, LXN, NOTCH1, ARPP19, PSMD2, GPNMB, BAG3, AGAP1, CTSL, LAMA4, GYG1, EMX2, PLOD2, FLOT1, USP7, CLIP3, MMP12, IMPA2,
XBP1, SLC30A5, NUPR1, RBM34, FGB, ALDH1A1, ASNS, TRIB2, ASXL2, C1S, IL1R2, CSTB, CRISP3, TMT1A, ASAP2, BEX1, PLPP3, ALOX5, MFSD1, GLDC, BTG3, STATH, FTH1, PSMB3, KCMF1,
CHMP4A, NTS, AHSA1, PENK, SFTPD, PLK2, STEAP1B, ZNF189, HSPH1, ZCCHC8, ANXA5, LGALS2, AKR1C3, ADIRF, CBR3, GSTO1, GABARAPL1, TPD52L1, SLC38A6, IRS2, KIAA0930, GLRX2, OPN3, RAB13, RAD23B,
MBOAT7, ENO2, TPSAB1, RARRES1, JMJD6, EGLN1, LDB2, DNAJB6, VCAM1, CLDN10, AKR1B1, MSRB1, RAB11FIP2, AMACR, KEAP1, SLC7A7, APOB, SERPINA1, GSTA4, SLC7A1, FOXG1, ADGRG2, TRAPPC3, RNF128, USP13,
ABCC2, FXYD3, GPX2, TGM2, ABCC5, FOSL1, UCHL1, SLC33A1, HP, CHP1, PERP, CHI3L1, GSTA1, APOC1, MCM10, USO1, AKR1C1, TPSB2, EMP1, GABRE, AKR1C2, CDK2AP1, RPS4Y1, HNRNPA1, HMOX1,
KRT6A, KDM5D, TNFRSF11B, PMP22, GCLM, PLCB1, IGSF1, STEAP1, PIK3CB, SVIL, HK2, STC2, ELANE, HSPA1A, PSMB7, UFD1, LYST, TSPYL5, CYP1B1, SNX10, PKP1, PPL, GMPS, RAB29, ABCC4,
WBP2, NDN, FN1, ADH1B, MME, STX3, PTK2, TSPAN6, TDP2, TXNRD1, DSP, XYLT1, CAPN2, PTPRM, KLF2, GDF15, ATP2C1

Down-regulated or lower (249):
STK10 TNFSF10 OAS1 STON1 IFIT2 ILK DPY19L1 IFI44 NGRN EPS8L2 CCN2 IKZF1 TUFT1 SLC39A8 MARCKSL1 PLXNB2 LSP1 L1CAM PYGB TUBA4A ARHGEF18 SAMD4A CDC37 PTHLH CCR7
FERMT2 MOAP1 TMEM259 ISG15 CCNG2 RAMP1 SASH3 NBPF10 TFPI2 TSPAN8 IRF1 UBE2G2 UCP2 MT1X COLEC11 LGR4 GPM6A LRRN3 IGF1R CXCL14 GSTM3 MT1E PIP CYB561 TNS3
FBXO11 THY1 CRK TUBB2A NEFH FOXF1 RGS13 SEMA3C COL7A1 CKB KRT20 STUB1 PID1 ETS2 CANT1 CTSC IFI27 PMP2 IFI44L THBS1 SMARCA1 GUK1 MCL1 FERMT1 CYP27B1
HERC6 EIF5A FBN2 SEMA3A RPS6KA1 DNAJC12 ZNF654 AKIRIN1 NPIPB3 ANXA3 ZNF44 RFTN1 BST2 KRT8 EBNA1BP2 TACSTD2 CHGB SREBF1 PIN1 IGF1 HAT1 IGFBP2 LSM5 MT1H IFIT1
SAMSN1 AMIGO2 GDE1 PRDX2 F3 EIF2S3 RAB11FIP1 RHOBTB3 IFITM1 WLS TSPAN5 AKAP8L PLP1 MSN CORO1A IL7R ZNF665 ERGIC2 OAS3 IRF7 PUF60 ARHGAP29 CDKN1C ACAT2 MEF2C
SORL1 F2R PLAT IFI6 UBE2H HLA-C TPBG ICAM1 IGF2BP3 PALLD PHACTR4 CNN2 CPM COL4A6 SLC75A1 CPS1 CCN1 RTN2 WFDC1 MATN2 TSPAN4 LGALS3BP TKTL1 CD81 ACOT9
LYRM2 TRIM14 CSRP2 TTC39A STXBP2 MX1 NDNF AGR2 APOD LITAF AREG TGFB2 MGLL MT1HL1 SDC4 NFIB TXNIP DKK3 NAV2 BCL2A1 MXD4 CDC20 POLR2J2 KLF6 SCGB2A2
STK17A OAS2 NCAM1 TUBB2B FILIP1L HPGD DLD GPR37 COL4A5 MARCKS ANXA6 SOX4 CD59 NRIP3 CELF1 SYNM KCTD12 HAL LDLR PTCH1 HOXB6 SPAG16 TLR4 IFITM2 ARMCX2
ZNF160 ZNF426 TBXA2R OASL CASP1 FCGBP MT1F FST LAGE3 IFIT3 COL3A1 SDC2 DDX60 BASP1 LGALS4 IL1A RRP8 SP110 EGR3 GBP1 VPS37B ZKSCAN1 RASSF2 RCAN1 ST3GAL5
AOC1 TAGLN2 MS4A1 ATP10B RGS10 PLIN3 FJX1 PEG10 SRPX GRB14 ARHGDIB HBB RNASET2 CEACAM5 LGALS1 CTDSPL VCL ZNF91 JPT1 CSNK1D RBM3 XK VNN1 INHBB
